Organism: Homo sapiens
Source: Enrichr library LINCS L1000 Chem Pert Consensus Sigs
Set type: genes differentially expressed after treatment with a drug or compound
Resource: https://maayanlab.cloud/sigcom-lincs/#/Download

Up-regulated or higher (246):
P4HTM, RHOB, ZNF562, DLK1, TFR2, DUSP5, SIK1, C2CD5, ZMYND8, DNMT3B, PDGFRL, STK10, NPTX1, SOX9, LTBP4, PTCH1, GUCY1A1, TSC22D2, ANO1, SLC12A2, PRKACB, SEMA6A, FBXW12, SRPK2, SLC3A1,
TRIM8, ZNF611, PBLD, WDR7, SRPX, ANKRD11, RAI14, ACTG2, TBC1D9, BTG1, E2F3, NID2, BRD2, REEP1, ASPN, ESR1, CSAD, SUPV3L1, BASP1, GAL, CDKN2C, OLFM4, NOTCH2NLA, MFAP2, CFD,
MLPH, STAG2, HOXB6, C1R, MATN2, NELL2, EFNB2, DNAJC12, IGFBP5, PBX1, PIP5K1B, LAMB1, LRP8, RBM41, ABCA12, ID1, FRZB, KEAP1, SCUBE2, GJA1, SCGB1D2, FLNC, KIAA0753, CTSK, GATA3,
GREM1, PLEKHA5, FTH1, TLE1, NFAT5, PLTP, AXL, ECM1, LTBP3, MXRA8, VCAM1, EIF1AY, RPS4Y1, CXCL8, ZNF721, ZBTB20, HOXB7, POLR1B, KCND3, LXN, RPS6KA5, HAUS2, TGIF1, JUN, FBN2,
TFF1, SFRP1, PLA2G12A, TSKU, RUFY3, PLIN2, INTS6, CST1, RNF19B, RCN1, SCG5, ATP8B1, ZNF217, XBP1, COL14A1, QSOX1, CD320, BHLHE40, DDIT4, ACSM3, FGFR1, GSTM3, SEMA4C, CD36, HOXB2,
MAN1A2, CDK17, SFN, SLC30A1, MMP7, RNF43, ZBTB38, ADCY1, PTGS2, RBM26, COL4A5, SLC7A8, ERBB2, HMOX1, CHN2, JUNB, MZT2A, IFITM1, ATF3, MARCKSL1, PCP4, PROCR, BBX, TMEM176B, CCDC86,
GUSB, JARID2, KDM5D, DST, PTK2, GEM, MAN1C1, GTF2H3, CRISPLD2, F12, HOMER2, PTP4A3, TTC39A, MED13, AKR7A2, IGF1, COL6A2, CDKN1C, PHF20, SPON2, TRIB3, ENPEP, IER3, ZNF12, PRKAR2B,
PLXNC1, RABGAP1L, CXCL2, TGFB1I1, NR2F6, JCHAIN, SCGB2A2, KLF11, TMEM158, AGTR1, SHMT2, PDLIM4, IFI6, PPP1R9A, PDE10A, NVL, AKR7A3, FKBP11, DAXX, LPAR2, ZEB1, DDIT3, ZNF91, AMIGO2, CDYL,
LY6E, DACH1, PRR11, ATXN7, DUSP4, NAMPT, GALNT7, GDF15, MTCL1, ERAP1, KRT20, TFF3, GPX2, GRIA2, ALDH4A1, KLF10, ZNF329, PDIA4, ZNF573, CTH, TRAF5, CXCL14, AREG, PCCA, SYT1,
FSTL1, PRAME, RGS5, DCN, ZNF652, ERVMER34-1, NPY1R, SLC6A8, DEGS1, MDK, LSM5, PLD3, RELN, DIP2A, IFI27, ABL1, PRKCQ, ZNF160, SCAF4, TAOK1, ATF5

Down-regulated or lower (246):
ACP1 ACSL3 ACTR2 ADAM10 ADIPOR2 AGPS AKR1C2 ALDOA ALOX5AP ANGPT1 ANXA3 APOA1 APOA2 APOC3 AQP4 ARHGDIB ARL6IP5 ARPC5 ASAP1 ASCL1 ATAD2 ATG5 ATP5F1C ATP6V1B2 ATP6V1C1
AZIN1 B3GNT2 B4GALT1 BAALC BBOX1 BHLHE41 BPI CALCRL CCDC6 CCR7 CD58 CD74 CDC42 CEACAM8 CENPN CFAP20 CHEK1 CHI3L1 CLDN10 CLEC2B COPS2 COPS7A CORO1C COX4I1 CP
CPD CRK CTTN CYCS DAZAP2 DCUN1D4 DEFA4 DHCR24 DLAT DOCK4 DOK5 ELANE ELAVL1 ELL2 EML4 EMP1 EMP2 ENPP2 ENSA EPAS1 EXOC5 FABP7 FAM107A FHL1 FKBP5
FOLR1 FPR3 FZD6 GAB2 GABPA GASK1B GATM GLUL GNA13 GOLT1B GPD2 GSN GSTA1 GTF2I HACD1 HACD3 HAT1 HIKESHI HIP1 HIPK3 HLF HMMR HNMT HP HSBP1
HSPA14 ID3 IDH3A IDI1 IFI16 IGFBP2 IKZF1 IL6ST ILF2 IRF8 ITGAE ITGB2 KCTD12 KCTD20 KHDRBS3 KIF5C KLHL7 KPNA4 LAMP3 LAPTM5 LMAN1 LOX LPAR6 LPXN LTF
LYPD1 MAPK1 MATR3 MBTPS2 MDFIC MDH1 ME2 MEF2A MMP9 MOB4 MRPL15 MS4A3 MUC16 MYO1B NCK2 NCOA4 NDC1 NDNF NFYA NINJ2 NKX2-1 NMD3 NQO1 NRP1 NUDT21
OLR1 ORM1 OSMR OTULINL OXA1L PADI2 PEA15 PEG10 PEX2 PGGHG PLAC8 PLK1 PLPBP PNN POLR2K PON3 POPDC3 POSTN PREPL PRMT1 PRNP PRTN3 PSCA PSMA6 PTBP3
PTTG1IP RAB4A RAB5C RBP4 RCHY1 RDX REEP5 RER1 RGCC RGL1 RNASET2 RNF14 RNFT1 RPRD1A RPS6KA3 S100A10 S100A12 S100A9 SC5D SCAMP1 SCARB2 SCEL SCYL2 SDC2 SELENOP
SF3B1 SFTPA2 SFTPB SFTPD SGCE SGPP1 SKAP2 SLC1A1 SLC1A3 SLC2A5 SLC39A9 SLC9D1 SLPI SORL1 SPON1 SQLE SRSF1 SSR1 TACSTD2 TAF9B TANK TARP TCTA TFDP1 TFRC
TGFBR1 TGFBR2 TM4SF1 TMED10 TMEM100 TMEM135 TMEM230 TMEM243 TMOD3 TPM4 TRAM1 TREM1 TSPAN6 TSPAN8 UTRN WWTR1 YBX3 YIF1A YIPF5 YME1L1 ZMYND11

Gene set: Verteporfin
